Experiment: NCOA3 KD MOUSE GSE50017 CREEDSID GENE 1711 UP
Species: Mus musculus (genes given as human orthologs)
Database: ChEA3 benchmark signatures
Content: genes that go up after a single transcription factor is knocked out, knocked down or overexpressed (GEO study)

Genes (150):
- MYCT1 (MYC target 1)
- NEU4 (neuraminidase 4)
- FATE1 (fetal and adult testis expressed 1)
- HIPK3 (homeodomain interacting protein kinase 3)
- CACNA1I (calcium voltage-gated channel subunit alpha1 I)
- SLC40A1 (solute carrier family 40 member 1)
- KCNJ2 (potassium inwardly rectifying channel subfamily J member 2)
- RASSF3 (Ras association domain family member 3)
- GPX2 (glutathione peroxidase 2)
- LPIN1 (lipin 1)
- ELMO1 (engulfment and cell motility 1)
- FMN1 (formin 1)
- ZYG11A (zyg-11 family member A, cell cycle regulator)
- ARHGAP8 (Rho GTPase activating protein 8)
- IL17RD (interleukin 17 receptor D)
- LCE3B (late cornified envelope 3B)
- SLC6A9 (solute carrier family 6 member 9)
- FICD (FIC domain protein adenylyltransferase)
- TDRD1 (tudor domain containing 1)
- MLKL (mixed lineage kinase domain like pseudokinase)
- LGALS3BP (galectin 3 binding protein)
- NQO1 (NAD(P)H quinone dehydrogenase 1)
- PCDHB1 (protocadherin beta 1)
- HMGCLL1 (3-hydroxy-3-methylglutaryl-CoA lyase like 1)
- TNS4 (tensin 4)
- KCNH3 (potassium voltage-gated channel subfamily H member 3)
- BACH1 (BTB domain and CNC homolog 1)
- PDZD2 (PDZ domain containing 2)
- HES6 (hes family bHLH transcription factor 6)
- CDH9 (cadherin 9)
- MYADML2 (myeloid associated differentiation marker like 2)
- CACNB3 (calcium voltage-gated channel auxiliary subunit beta 3)
- DDIT4 (DNA damage inducible transcript 4)
- RBP7 (retinol binding protein 7)
- VWA5A (von Willebrand factor A domain containing 5A)
- TSPAN5 (tetraspanin 5)
- LRP8 (LDL receptor related protein 8)
- MIR410 (microRNA 410)
- TTC12 (tetratricopeptide repeat domain 12)
- DGKA (diacylglycerol kinase alpha)
- GRTP1 (growth hormone regulated TBC protein 1)
- NEK7 (NIMA related kinase 7)
- CBR3 (carbonyl reductase 3)
- DSP (desmoplakin)
- IFNA16 (interferon alpha 16)
- MMP20 (matrix metallopeptidase 20)
- ARHGDIB (Rho GDP dissociation inhibitor beta)
- PNPLA2 (patatin like domain 2, triacylglycerol lipase)
- PDE1B (phosphodiesterase 1B)
- IGDCC4 (immunoglobulin superfamily DCC subclass member 4)
- BAG3 (BAG cochaperone 3)
- SIX1 (SIX homeobox 1)
- C2CD4A (C2 calcium dependent domain containing 4A)
- CRTC3 (CREB regulated transcription coactivator 3)
- SLC4A11 (solute carrier family 4 member 11)
- MIR218-2 (microRNA 218-2)
- MIR187 (microRNA 187)
- PTGR3 (prostaglandin reductase 3)
- SLC5A5 (solute carrier family 5 member 5)
- RASGRP3 (RAS guanyl releasing protein 3)
- PGBD1 (piggyBac transposable element derived 1)
- VRTN (vertebrae development associated)
- PLET1 (placenta expressed transcript 1)
- ZFP36 (ZFP36 zinc finger CCCH-type)
- PTPN14 (protein tyrosine phosphatase non-receptor type 14)
- TMBIM1 (transmembrane BAX inhibitor motif containing 1)
- ENPP2 (ectonucleotide pyrophosphatase/phosphodiesterase 2)
- MIR449A (microRNA 449a)
- JADE3 (jade family PHD finger 3)
- STK32A (serine/threonine kinase 32A)
- TAP1 (transporter 1, ATP binding cassette subfamily B member)
- MMP2 (matrix metallopeptidase 2)
- PSME2 (proteasome activator subunit 2)
- ALDH5A1 (aldehyde dehydrogenase 5 family member A1)
- SLC16A12 (solute carrier family 16 member 12)
- PARP12 (poly(ADP-ribose) polymerase family member 12)
- PRSS8 (serine protease 8)
- KCNG3 (potassium voltage-gated channel modifier subfamily G member 3)
- COBLL1 (cordon-bleu WH2 repeat protein like 1)
- ASCL2 (achaete-scute family bHLH transcription factor 2)
- SIRPA (signal regulatory protein alpha)
- PLA2G7 (phospholipase A2 group VII)
- HIP1 (huntingtin interacting protein 1)
- PTX4 (pentraxin 4)
- APLNR (apelin receptor)
- TRAFD1 (TRAF-type zinc finger domain containing 1)
- SSBP2 (single stranded DNA binding protein 2)
- PPP2R2C (protein phosphatase 2 regulatory subunit Bgamma)
- ATP5PB (ATP synthase peripheral stalk-membrane subunit b)
- HABP4 (hyaluronan binding protein 4)
- SERINC5 (serine incorporator 5)
- POU3F1 (POU class 3 homeobox 1)
- CACHD1 (cache domain containing 1)
- FETUB (fetuin B)
- MSLN (mesothelin)
- BCAR3 (BCAR3 adaptor protein, NSP family member)
- SATB1 (SATB homeobox 1)
- SLC27A2 (solute carrier family 27 member 2)
- PLIN2 (perilipin 2)
- NAPRT (nicotinate phosphoribosyltransferase)
- TMEM43 (transmembrane protein 43)
- CLDN1 (claudin 1)
- KRT17 (keratin 17)
- FGF5 (fibroblast growth factor 5)
- TXNIP (thioredoxin interacting protein)
- AP3B2 (adaptor related protein complex 3 subunit beta 2)
- ABCB6 (ATP binding cassette subfamily B member 6 (LAN blood group))
- LZIC (leucine zipper and CTNNBIP1 domain containing)
- TNFRSF1A (TNF receptor superfamily member 1A)
- FURIN (furin, paired basic amino acid cleaving enzyme)
- TEK (TEK receptor tyrosine kinase)
- MT1A (metallothionein 1A)
- PTPRN (protein tyrosine phosphatase receptor type N)
- EOMES (eomesodermin)
- LEF1 (lymphoid enhancer binding factor 1)
- PDE2A (phosphodiesterase 2A)
- S1PR4 (sphingosine-1-phosphate receptor 4)
- LRRC55 (leucine rich repeat containing 55)
- NXPE3 (neurexophilin and PC-esterase domain family member 3)
- ADGRL2 (adhesion G protein-coupled receptor L2)
- GLRX (glutaredoxin)
- GPX6 (glutathione peroxidase 6)
- SEC23B (SEC23 homolog B, COPII component)
- IRGM (immunity related GTPase M)
- KLK15 (kallikrein related peptidase 15)
- SSBP3 (single stranded DNA binding protein 3)
- AHNAK (AHNAK nucleoprotein)
- PLAUR (plasminogen activator, urokinase receptor)
- LIPH (lipase H)
- GPR6 (G protein-coupled receptor 6)
- AMOTL2 (angiomotin like 2)
- MEAK7 (MTOR associated protein MEAK7)
- AR (androgen receptor)
- F2RL3 (F2R like thrombin or trypsin receptor 3)
- PFKM (phosphofructokinase, muscle)
- CPEB2 (cytoplasmic polyadenylation element binding protein 2)
- IRF1 (interferon regulatory factor 1)
- PTPN13 (protein tyrosine phosphatase non-receptor type 13)
- ABO (ABO, alpha 1-3-N-acetylgalactosaminyltransferase and alpha 1-3-galactosyltransferase)
- NAAA (N-acylethanolamine acid amidase)
- LAMC2 (laminin subunit gamma 2)
- KRTAP10-10 (keratin associated protein 10-10)
- SNORD53 (small nucleolar RNA, C/D box 53)
- SH3RF2 (SH3 domain containing ring finger 2)
- SPI1 (Spi-1 proto-oncogene)
- CDA (cytidine deaminase)
- AHNAK2 (AHNAK nucleoprotein 2)
- SDC4 (syndecan 4)
- TRPM2 (transient receptor potential cation channel subfamily M member 2)
- GNA15 (G protein subunit alpha 15)
